Tetracycline (hydrochloride)_SNU-423
Homo sapiens, Harmonizome dataset Tahoe Therapeutics Tahoe 100M Perturbation Atlas

Tetracycline (hydrochloride) perturbation in SNU-423 cell line (Tahoe Therapeutics)

Set type: drug perturbation
Association: gene-drug perturbation associations by differential expression of gene following drug perturbation
Measurement: gene expression by RNA-seq

Increased expression (100):
SOD2 FTH1 LDHA PLIN2 FTL EDIL3 TOP2A MYOF RPS12 RPS3 MKI67 ELL2 FRMD4A STAT1 PDE10A ABL2 GBE1 ZNF608 LRRC7 VCAN SPARC TENT5A EGR1 ENO1 DEPP1
ZFP36L1 IFI6 DDIT4 HSP90AB1 CENPF COL8A1 C3 SQSTM1 HILPDA FRMPD4 ICAM1 KIF4A KDM5B FNDC3B VCL SPTBN1 ZNF292 HDAC9 CSDE1 MXI1 SLC41A2 CLIC4 BABAM2 SMC4 PSD3
BNIP3 ARL6IP1 RTN4 MYLK RBMS3 FBXO32 IGFBP7 PTPRF PRKCSH TPX2 RNASEH2A RAD51B C6orf62 NRN1 SDK1 BHLHE41 ZHX2 CD109 GBP2 EIF4G2 ASXL1 HSP90AA1 BRWD3 NAV2 PRR16
PHF3 FHIT ZC3HAV1 FHIP1A RPS2 CITED2 MBNL1 BNIP3L ASPM CADM1 TPM3 ANO6 RPS7 RPS17 ANXA2 RNF213 DDIT3 CTSA USP9X UBE2L6 XRN1 CCNL1 HMMR PRKN CTNND1

Decreased expression (100):
- GAPDH (glyceraldehyde-3-phosphate dehydrogenase)
- HLA-B (major histocompatibility complex, class I, B)
- MARCKS (myristoylated alanine rich protein kinase C substrate)
- IGFBP3 (insulin like growth factor binding protein 3)
- CD44 (CD44 molecule (IN blood group))
- AKAP12 (A-kinase anchoring protein 12)
- ACTG1 (actin gamma 1)
- IER3 (immediate early response 3)
- GLIS3 (GLIS family zinc finger 3)
- RPL35A (ribosomal protein L35a)
- RPS23 (ribosomal protein S23)
- ZFAND3 (zinc finger AN1-type containing 3)
- TPT1 (tumor protein, translationally-controlled 1)
- NAMPT (nicotinamide phosphoribosyltransferase)
- COL1A1 (collagen type I alpha 1 chain)
- UBC (ubiquitin C)
- TMSB10 (thymosin beta 10)
- HSP90B1 (heat shock protein 90 beta family member 1)
- NDRG1 (N-myc downstream regulated 1)
- CDH13 (cadherin 13)
- RPS6 (ribosomal protein S6)
- HSPA5 (heat shock protein family A (Hsp70) member 5)
- DEK (DEK proto-oncogene)
- TMSB4X (thymosin beta 4 X-linked)
- MYH9 (myosin heavy chain 9)
- HMGA2 (high mobility group AT-hook 2)
- PPARD (peroxisome proliferator activated receptor delta)
- EIF1 (eukaryotic translation initiation factor 1)
- SLC38A1 (solute carrier family 38 member 1)
- UGCG (UDP-glucose ceramide glucosyltransferase)
- THBS1 (thrombospondin 1)
- PABPC1 (poly(A) binding protein cytoplasmic 1)
- VIM (vimentin)
- LOC112694756 (uncharaterized LOC112694756)
- SRGN (serglycin)
- RPS24 (ribosomal protein S24)
- RICTOR (RPTOR independent companion of MTOR complex 2)
- EXT1 (exostosin glycosyltransferase 1)
- POTEF (POTE ankyrin domain family member F)
- RPL23 (ribosomal protein L23)
- CANX (calnexin)
- PARD3 (par-3 family cell polarity regulator)
- RPLP1 (ribosomal protein lateral stalk subunit P1)
- AKT3 (AKT serine/threonine kinase 3)
- RPS21 (ribosomal protein S21)
- VEGFA (vascular endothelial growth factor A)
- NAP1L4 (nucleosome assembly protein 1 like 4)
- PAPPA (pappalysin 1)
- PHLDA1 (pleckstrin homology like domain family A member 1)
- RBPJ (recombination signal binding protein for immunoglobulin kappa J region)
- SMURF2 (SMAD specific E3 ubiquitin protein ligase 2)
- SERPINE1 (serpin family E member 1)
- PNRC1 (proline rich nuclear receptor coactivator 1)
- ZBTB38 (zinc finger and BTB domain containing 38)
- P4HB (prolyl 4-hydroxylase subunit beta)
- HIF1A (hypoxia inducible factor 1 subunit alpha)
- INHBA (inhibin subunit beta A)
- RPL32 (ribosomal protein L32)
- AHNAK (AHNAK nucleoprotein)
- TPM4 (tropomyosin 4)
- GOLGA4 (golgin A4)
- CD63 (CD63 molecule)
- RRBP1 (ribosome binding protein 1)
- CELF1 (CUGBP Elav-like family member 1)
- PHIP (PHIP subunit of CUL4-Ring ligase complex)
- PALM2AKAP2 (PALM2 and AKAP2 fusion)
- HIVEP2 (HIVEP zinc finger 2)
- TPM1 (tropomyosin 1)
- RHOBTB3 (Rho related BTB domain containing 3)
- RPL34 (ribosomal protein L34)
- SNX9 (sorting nexin 9)
- RPS15 (ribosomal protein S15)
- ATP13A3 (ATPase 13A3)
- AGAP1 (ArfGAP with GTPase domain, ankyrin repeat and PH domain 1)
- ACSL4 (acyl-CoA synthetase long chain family member 4)
- CD99 (CD99 molecule (Xg blood group))
- RPL8 (ribosomal protein L8)
- CTSB (cathepsin B)
- EPB41L2 (erythrocyte membrane protein band 4.1 like 2)
- ZSWIM6 (zinc finger SWIM-type containing 6)
- MT1X (metallothionein 1X)
- NT5C2 (5'-nucleotidase, cytosolic II)
- ZCCHC7 (zinc finger CCHC-type containing 7)
- SFTPA2 (surfactant protein A2)
- ASH1L (ASH1 like histone lysine methyltransferase)
- RPL28 (ribosomal protein L28)
- NR3C1 (nuclear receptor subfamily 3 group C member 1)
- RPL38 (ribosomal protein L38)
- RPS11 (ribosomal protein S11)
- RPL5 (ribosomal protein L5)
- CALR (calreticulin)
- CLMP (CXADR like cell adhesion molecule)
- IARS1 (isoleucyl-tRNA synthetase 1)
- NAP1L1 (nucleosome assembly protein 1 like 1)
- ASTN2 (astrotactin 2)
- NEDD4L (NEDD4 like E3 ubiquitin protein ligase)
- ETS1 (ETS proto-oncogene 1, transcription factor)
- IL6 (interleukin 6)
- TAOK1 (TAO kinase 1)
- GGNBP2 (gametogenetin binding protein 2)
